LJP007 HA1E 24H-pazopanib-10
Homo sapiens, Enrichr library LINCS L1000 Chem Pert

Set type: genes differentially expressed after treatment with a drug or compound
Resource: https://clue.io/

Up-regulated or higher (42):
AKR1B10, AKR1C3, ALDOA, ASNS, BST2, CAMK2N1, CDKN1A, CHAC1, COBL, CPS1, CUTA, CYBA, CYP1B1, DDIT4, DKK1, EGR1, GOLGA8H, GPX4, GSTT1, HLA-C, HLA-DMA, IFITM1, IMPA2, KDM5D, MSRB2,
NEAT1, NUP210, P4HTM, PHGDH, PSPH, PXMP2, RBBP4, RPS4Y1, SCG5, SEL1L3, SLC4A4, SPINT2, SST, STAT1, SULT1A1, TMT1A, TRA2A

Down-regulated or lower (53):
- ACAT2 (acetyl-CoA acetyltransferase 2)
- ADIRF (adipogenesis regulatory factor)
- APOD (apolipoprotein D)
- ARHGDIB (Rho GDP dissociation inhibitor beta)
- BZW2 (basic leucine zipper and W2 domains 2)
- C3 (complement C3)
- CA12 (carbonic anhydrase 12)
- CCL19 (C-C motif chemokine ligand 19)
- CCL5 (C-C motif chemokine ligand 5)
- CCT2 (chaperonin containing TCP1 subunit 2)
- CD14 (CD14 molecule)
- CD163 (CD163 molecule)
- COL10A1 (collagen type X alpha 1 chain)
- CP (ceruloplasmin)
- CXCL9 (C-X-C motif chemokine ligand 9)
- DFFA (DNA fragmentation factor subunit alpha)
- EGF (epidermal growth factor)
- EIF4G1 (eukaryotic translation initiation factor 4 gamma 1)
- ELOC (elongin C)
- EPAS1 (endothelial PAS domain protein 1)
- EPHA3 (EPH receptor A3)
- FASTKD5 (FASTK mitochondrial RNA regulator 5)
- FPGS (folylpolyglutamate synthase)
- GZMK (granzyme K)
- IGFBP4 (insulin like growth factor binding protein 4)
- IPO13 (importin 13)
- LAMB1 (laminin subunit beta 1)
- LEF1 (lymphoid enhancer binding factor 1)
- LMO3 (LIM domain only 3)
- MAFB (MAF bZIP transcription factor B)
- MAGEA12 (MAGE family member A12)
- MMP9 (matrix metallopeptidase 9)
- MPZL2 (myelin protein zero like 2)
- MTUS1 (microtubule associated scaffold protein 1)
- NAT1 (N-acetyltransferase 1)
- PIGB (phosphatidylinositol glycan anchor biosynthesis class B)
- PRAME (PRAME nuclear receptor transcriptional regulator)
- PRKCH (protein kinase C eta)
- PTGER4 (prostaglandin E receptor 4)
- RIOX2 (ribosomal oxygenase 2)
- RRP12 (ribosomal RNA processing 12 homolog)
- S100A8 (S100 calcium binding protein A8)
- S100A9 (S100 calcium binding protein A9)
- SEC63 (SEC63 protein translocation regulator)
- SERPINF1 (serpin family F member 1)
- SPRR1A (small proline rich protein 1A)
- SPRR1B (small proline rich protein 1B)
- SQLE (squalene epoxidase)
- TGM2 (transglutaminase 2)
- TIMP3 (TIMP metallopeptidase inhibitor 3)
- TSPAN13 (tetraspanin 13)
- TYROBP (transmembrane immune signaling adaptor TYROBP)
- ZNF185 (zinc finger protein 185 with LIM domain)
